# trichostatin A 444732 mouse GSE1437 sample 3085

Organism: Mus musculus
Source: Enrichr library Drug Perturbations from GEO
Set type: genes differentially expressed after treatment with a drug or compound
Resource: http://www.ncbi.nlm.nih.gov/geo/

Up-regulated or higher (557):
Lgals1, Cd68, Tasor, Slc5a1, Icam1, Abcd2, Stx1a, Tek, Lrrc57, Ly6h, Acy3, Aadat, Hpca, Myl2, Rasd1, Pdx1, Tfap2c, Thy1, Serpina3m, Rhbdl3, Padi2, Fos, Tcf19, Sfn, Csn3,
Fxyd2, Adcyap1, Cbx4, Irgm1, Cpxm1, Tubb2a, Caprin2, Tspan8, Kazald1, Pde1c, Hipk3, Defa23, Cdx1, Pla2g7, Npl, Nudt4, Cpeb2, Usp2, Prr13, Gm15085, Junb, Ocln, Myl4, Ckb, Dap,
Slc11a1, Prss23, Fbln2, Rtn1, Cntn1, Tmem45a, Cyp2s1, Tnfaip3, Cib2, Dlx4, Smim48, Gsn, Adamdec1, Pdcd4, Slc33a1, Sema3e, H2-T11-ps, Ptpn13, Cdh10, Krtdap, Akr1c13, Lrig1, Mip, Abhd5, Gm2889,
Ccl27b, Ascl2, Nat2, H1f2, Tm4sf5, Mapt, Slc7a8, Ptgr1, Cyct, Tekt1, Ddx4, Klf17, Defa-rs2, Socs3, Fgf18, Calca, Myzap, Slc4a5, Guca1a, Ifi30, Creg1, Cphx1, Cox7a1, Rhpn1, Cnih2,
Scn1b, Myl9, Fgfbp1, Ccn3, Anxa2, Irf9, Slc10a6, Dkk1, Slco5a1, Efna4, Cnn2, B2m, Baiap2l1, Zfpm1, Pygm, Txnip, Lum, Ahi1, Lama3, Phxr1, Flot1, Coch, Serpinb9, Sh3gl3, Rab3d,
Cela1, Pglyrp1, Mrc1, Mt4, Sycp1, Cpn1, Pkp2, Lamb3, Cbx7, Upf2, Hspb8, Med12l, GM20341, Cldn6, Myo7a, Gsto1, Myh3, App, Cd46, GM19491, Smarca2, Fxyd5, Gstp1, Pira1, Gsx1,
Rufy3, Spock2, Sqor, Crip1, Plagl1, Prodh2, Slc32a1, Igkc, Serpine2, Fgfr4, Hdc, Rbp4, Hpn, Mycl, Anxa8, Tspan6, Osbpl5, Parm1, Psmb9, Tsx, Prtn3, Zfp612, Oca2, Col1a1, Col5a1,
Nefm, Scx, Stra8, Nrgn, Kctd12, Mark3, Retreg1, Agrn, Abhd11os, Plet1, Selenbp1, Cd24a, AA516738, Map3k6, Anxa11, Ropn1l, Pld1, Kif5c, Hesx1, Prl7a1, Psmb8, Snhg11, Tmem40, Tuba3a, Ucp1,
Tinagl1, Pla2g4a, Igfbp6, Tcea3, LOC100504882, Clec11a, Hspa1b, Cyth3, Ptprz1, Dynlt2a3, Enpp2, C78532, Ighv10-3, Plbd1, Dsc2, Nr2f1, Gstk1, Zfp46, Nqo1, Thpo, Ccl7, Cdh5, Phxr2, Vsnl1, Rgcc,
Fcgr2b, Rfx2, Tenm1, Nppb, Ifi27l2a, Phlda1, 1600012H06Rik, B4galt6, Ndn, Defa17, Dhrs7, Stag3, Hpgd, Ldaf1, Stbd1, Crlf1, Septin4, Uros, Nrk, Cdk18, Aldh1a2, Cdkl2, Tshb, C1ql1, Thbd,
Serpine1, C1qtnf12, Gem, Perp, Gabarapl1, Plat, Mark4, Irf8, H2-DMa, Mt1, S100a13, Rnf227, Il11ra3, Nherf1, Prkcq, Ppp3cc, Pdgfrb, Cmtm3, Pcbd2, Prph, Tekt2, Hal, Crym, H2bc4, Sh3bp1,
Tfr2, Wnt6, S100a6, Plac8, Abca4, Fgg, Abcb1a, Zbtb46, D12Ertd216e, Gm19617, Mllt3, Itgae, Prss59, C1rb, Fabp7, Elavl3, Cdkn1c, Hoxb1, Ryr1, Smim1, Sat1, Anxa3, Magea4, Nrep, Ptpn20,
Tnfsf9, Slc1a1, Zdhhc9, Tec, H1f10, 3830403N18Rik, Thbs1, Amotl2, Alox15, Itm2a, Gstt1, Cited1, Xlr3b, Eln, Pcp4, Tex19.1, Slc23a2, Clu, H2-D4, Pts, Hspa2, Pcsk1n, Cyp26a1, Defa30, Slc26a2,
Hcfc1r1, Krt19, Lif, Padi3, Tns2, 1700113A16Rik, Tulp1, Dazl, Ahr, Trim13, Rgs10, Phlda2, Gypa, Myh6, Nap1l2, Gtf2a1, Calb1, Calb2, Ddit3, Igf2, Klk8, Prxl2a, Ca3, Ifi27, Cd53,
H2-Q8, Josd2, Ptpre, Gcm1, Hsdl2, Elf3, Fabp6, Cdkn1a, H2-K1, Pag1, C80993, Rbp1, Arhgef28, Adrb3, Id1, Defa20, Zfp467, Gpsm3, AI118078, Nmb, Cmbl, Esx1, Nkx2-3, Alox12b, Lama1,
Chmp2a, Peg10, Mmp9, Ccn2, H2-L, Cdkn2b, AIM1, Agap2, H2-Q2, Tmed3, Hsd3b1, Mapre3, Shroom3, Gbp2, Gas6, Zfr2, Nfe2l3, Fosl1, Cotl1, Adam8, Nabp1, Bcl3, Rab3b, Acan, Nefh,
H2-T13, Cpe, Srxn1, Plaur, Cd55b, Syt1, Tex21, Kcnk2, Hoxa1, Spsb1, Dgka, Cyp4v3, Reck, Amot, Gli1, Adcy7, Muc17, Msx2, Reln, Myom1, Defa24, Ethe1, Prap1, Map6, Bbln,
Pdha2, Cdo1, Atxn7l3b, Anxa1, H2-K2, Dppa3, Id3, Crabp1, Pcp4l1, Csrp1, Cd74, Fbp2, Pou3f4, Pkp3, H19, Ggh, Ackr3, Cidea, Zp3, Pcdhga10, Id4, Magel2, Nodal, Insrr, Ptger4,
H2-Q7, Gm20362, Ablim1, Dmrtb1, Myo1e, D7Ertd128e, Arg2, H1f0, Cavin2, Vps13c, Rom1, Gngt2, Xpa, Apod, Itm2b, Igfbp4, Defa2, Cr2, Fbp1, Nxn, Fgl2, Snai1, Mlf1, Eya2, Ddr1, Fxyd3,
Pex2, Cd302, Plk2, Aff2, Spa17, Usp18, Mest, Col13a1, Ephx2, Hspa1a, Tgm2, Ca8, Casp8, Cxadr, Fyn, Ahsg, Elovl2, Fes, Atp1b2, Enpp1, Pkib, Adss1, Ndrg4, Csn2, Sult2b1,
Ptges, Septin5, Popdc3, Setd4, Nicol1, Tgfb1, Tnnt1, Stard10, LOC100503923, Hoxb4, Meis1, Ehhadh, Mgst3, Gm14632, Defa26, A1cf, Rln1, Lxn, Rhd, Gpx3, Tes, Ifi35, Fhdc1, Otulinl, Tpk1,
Vil1, Serf1, Ephb3, Ptk2b, Cnn1, Cadps, Calcoco2, Dusp1, Ptgs2, Adgrg1, Rasa4, Sgcd, Rnf112, Camk2b, Gucy1b1, Sh2d1a, H2-D1, Slc2a2, Retsat, T, D1Wsu158e, Slc1a6, Crabp2, Padi4, Wnt11,
Tubb3-ps1, Cd38, Ctsb, Ahrr, Pim1, Igfbp3

Down-regulated or lower (43):
- Ifi211 (interferon activated gene 211)
- Lefty1 (left right determination factor 1)
- Fkbp9 (FK506 binding protein 9)
- Klra13-ps (killer cell lectin-like receptor subfamily A, member 13, pseudogene)
- Syt8 (synaptotagmin VIII)
- Pik3c2g (phosphatidylinositol-4-phosphate 3-kinase catalytic subunit type 2 gamma)
- Foxd3 (forkhead box D3)
- Bhlhe40 (basic helix-loop-helix family, member e40)
- Zfp101 (zinc finger protein 101)
- Pkdcc (protein kinase domain containing, cytoplasmic)
- Mob2 (MOB kinase activator 2)
- Klrb1c (killer cell lectin-like receptor subfamily B member 1C)
- Cyp51 (cytochrome P450, family 51)
- Il5ra (interleukin 5 receptor, alpha)
- Hoxa11 (homeobox A11)
- Bcat2 (branched chain aminotransferase 2, mitochondrial)
- Bnip3 (BCL2/adenovirus E1B interacting protein 3)
- Fgf12 (fibroblast growth factor 12)
- Smim10l1 (small integral membrane protein 10 like 1)
- Il7 (interleukin 7)
- Gna14 (guanine nucleotide binding protein, alpha 14)
- Vmn2r49 (vomeronasal 2, receptor 49)
- Cidec (cell death-inducing DFFA-like effector c)
- Il12rb2 (interleukin 12 receptor, beta 2)
- Tgfbr2 (transforming growth factor, beta receptor II)
- Ly86 (lymphocyte antigen 86)
- Arhgdig (Rho GDP dissociation inhibitor gamma)
- Inhbb (inhibin beta-B)
- Lcn5 (lipocalin 5)
- D6Ertd47e (DNA segment, Chr 6, ERATO Doi 47, expressed)
- Strn4 (striatin, calmodulin binding protein 4)
- C4b (complement C4B)
- Vcan (versican)
- Ca14 (carbonic anhydrase 14)
- Pax9 (paired box 9)
- Eqtn (equatorin, sperm acrosome associated)
- Gdf15 (growth differentiation factor 15)
- Cep250 (centrosomal protein 250)
- Krtap6-7 (keratin associated protein 6-7)
- Tlr7 (toll-like receptor 7)
- Msmo1 (methylsterol monoxygenase 1)
- Iapp (islet amyloid polypeptide)
- Mtrf1l (mitochondrial translational release factor 1-like)

Study: GSE1437
